Set: Genes Up-Regulated In Medulla Of 28 Week Old Atxn 1 154Q/2Q KI Mice Treated With ASO Vs Vehicle GSE114674
Species: Homo sapiens
Database: Enrichr library HDSigDB Human 2021
Study: GSE114674
Set type: gene signatures collected for Huntington's disease research
Resource: https://www.hdinhd.org/

Genes (681):
DDHD1 SH3PXD2B IGDCC4 RCN2 TF ELMO2 RHOQ CIPC LRRC71 GRIFIN LIF CNGA1 NECTIN1 ACAD9 SLC1A4 ADM ACSL6 SEPTIN5 KCTD5 ADAMTS2 LIX1 FARP1 CCDC78 CD24 SLC6A8
NMNAT2 GALNT9 GSG1L KCNJ11 TMC7 PRIMA1 SLC66A1 CD68 FBXW7 IVNS1ABP GID4 MAB21L1 LFNG STAC MCF2 MARCHF11 NUF2 SLC6A9 IGHG2 FAM178B NRARP SLC6A11 PHLPP1 NPTX2 LURAP1
GCNT1 SYPL2 CTSS PIGS LY6G6E PITPNC1 SH3BP2 ARHGAP9 SV2B AGT CRH MAL PLXNB1 CCK CERK SH3BP5L ASRGL1 CPNE7 BACE1 FA2H PLEKHA8 DGLUCY FCRL2 PMEPA1 DISP3
ATP1B2 IGHG4 TP63 TAFA4 RAP1GAP2 DIO2 RAB15 MYO1F AQP4 CYP11A1 MT2A DRC12 IER5L GFAP MYOC GDNF ERBIN GNA13 CNIH3 PLAU ELOVL6 GAL3ST1 MTARC1 LMO1 CORO2B
PMP22 EFHD2 GLUD1 KCNJ16 CHST1 IRF2BPL SLC25A22 NEBL TAFA1 ASPA SLC24A4 KCNN2 C3 FABP5P3 CMTM5 SLC25A25 ALDOC HACD2 TP53INP2 SLC14A2 LPO LINGO1 CLDN11 FAM107A CYP51A1
HS3ST2 LILRB1 SLC11A1 LRRC75A LRIG1 TMOD1 ILRUN TEKTL1 ACAT2 BTBD16 CMKLR1 CYP4F2 F3 NPY4R2 PIWIL2 CLMN TMT1A NTRK2 TEF FXYD3 DDAH1 CDHR4 CRTAC1 ENDOU ST8SIA2
ACOT2 ASIC1 UBL4A SMIM32 ZFPM1 NINJ2 SSTR2 PLP1 KIF5C NES DMKN AK4 CABLES1 GPR37L1 CIDEB TRIM59 KCNJ12 WNT8B MDGA1 FAM216B RASSF2 PPP1R3C SLAIN1 RGCC TST
PROCA1 MFAP3L GLUL NTM TUBA8 LCAT LIN7A SLC26A3 GPR139 ST3GAL4 IGHG1 CASTOR1 MVD DEPDC1B ADORA1 CYP4F12 SLC14A1 ERBB3 ACVR1C TLR7 IP6K3 PKLR LGI4 TBC1D10B C2CD4D
PLPP3 CDC42EP4 TTYH1 KCNK10 GFOD1 KCTD17 KIF5A FAM78B MICALL1 ARHGEF26 CYTH4 CYP4F3 KCNJ18 BAALC C1QC SDC3 DUSP19 PTCH1 PHYHIPL FAM20A RAB7B ACSS1 RIDA MFNG SOX21
CDK19 ARHGEF19 LRAT QKI PDE8A GPT SPARC CFAP100 NFAM1 DRD2 NPAS1 USP53 S1PR1 RMND1 NR1D1 RHOBTB2 ADCYAP1R1 IGHM KCNA6 CD84 PADI2 SACK1D NXPH4 ACSS2 MREG
STOML3 KIF13B DPY19L1 RIMS4 ACOT11 PGBD5 CTXND1 ARSG LILRB2 KCNMB1 EXTL1 NWD1 CBLN4 SRL FAM20C ADRA2C CRIPTO3 DOCK8 LRP4 PHKG1 C1QL1 ADAMTSL4 ST6GALNAC3 ENHO PI15
SYN2 ALS2CL MALL PAQR6 VSIR CALB2 PACS2 ELF5 ABCC12 GASK1A QDPR SCAMP5 SLC1A2 AMHR2 TBC1D16 SPP1 NR1D2 SNRK MOBP DBP CPNE9 SMAD7 NKAIN4 TMEM151B ITGB2
PTPRC SPAG5 NOS2 PLEKHM2 SPSB4 TMEM212 NPY4R UNC5B ST3GAL2 TRAK1 LRP2 HLF PRKAG3 GRN RTN4R FJX1 ALDH1A1 NNAT GLUD2 KCNG4 FADS2 ASIC4 VAV1 IL33 YPEL2
P2RY6 VWA1 PRSS35 EPOP AOC1 GJA1 BCAN RGS8 TMEM273 EML1 GSTM5 LYG2 LPL PDLIM2 SEMA7A TMCC2 CYP4F11 SORCS2 CFAP57 PIGA DBX2 TSPAN2 PKP4 AK4P3 RAPGEF3
FBLN7 LY9 LRRC4B SEC14L2 IL1RAP TPH2 CCDC85C TRPV6 MARCO GRM3 THRSP TARM1 DIO1 LILRA3 CD14 PAQR7 CSF3R PKP1 SMYD1 PRR18 TREM2 PIK3C2B PAQR8 CCDC184 SFXN5
GAREM2 LYZ CD300C CCDC190 GRM4 ASPG FABP5 RPP25 HRH3 HSD11B1 MGAT5B PYCR1 UCMA TPRKB PCDHAC1 FGFR3 NTRK1 TPBGL CHI3L1 SEL1L3 KCNC4 WNT7B GSTM2 PLEKHA8P1 SHISA4
IGHG3 FCGR2C CRYBA2 FADS1 TLCD3B CDH22 CBX6 MRO LNX1 TMEM47 TSPAN7 MTRFR NETO2 GPD1 GSTM1 FCGR2B PHKA1 CNTFR MTSS2 GPAM ITPKB MTHFD2 PHTF1 SGPP2 ADRA2A
DNAH5 IGF1 DIRAS2 SERPINB1 NAT8 FOXN3 KCNJ9 FRMD8P1 GPR88 NUAK1 UOX GJC3 OPN3 MAP6D1 MPEG1 KCNJ10 LILRB5 SDS EFCAB14 CAMKK2 TGFB3 DMP1 NCAN CPE BHLHE41
GRM2 HTR1B FAM131C NPPC STC1 MMP17 GNA12 CITED1 FASTKD2 CLEC7A RASAL3 JPH4 KLK8 TMEM50B PEX5L SLCO3A1 SLC22A3 PNOC PRR29 PCP4 SMOX SPARCL1 RARRES1 EPX ETHE1
DAO LYPD1 ABCD2 GAMT NPEPPS KIRREL3 SLC25A18 RNASE1 MEGF11 NAIP ARHGAP11A IRF8 KLHDC8A TTPA RASL10B GCH1 SLC6A4 ADARB1 FGFR2 KCNIP3 BICD2 GRAMD2B BHLHE40 PID1 DCAF12
GJB6 MID1IP1 SLC4A4 TESC ST3GAL1 DESI1 TNFAIP2 BTBD17 LILRA2 EPHA2 CCDC89 MCF2L ARC ETNPPL MMP15 C1QB NUP50 GDPD2 PSD2 LAPTM5 MDFI CD48 KCNC1 HTR1A OR10AD1
ADAM1A UGT8 CCDC121 GON7 CDHR3 PLS1 RAB37 SYT7 FAM227B NHLRC4 SFRP5 HEY1 TSC22D3 RASD1 CST7 RRM2 TLCD3A FAM78A PLA2G7 GPR17 LASP1 MMP12 DERL3 AHCYL1 ENTPD2
NPL MFHAS1 HTRA1 CABP7 C3AR1 EVA1A SCRT2 DNAH10 ACSL3 CDC42EP2 ACOT1 EPN2 LILRA4 KCTD3 FMNL1 TTLL8 TPPP CRIPTO UBE2QL1 C1QL2 PRNP DDIT4L CEBPA CA2 FEV
GPR26 KCTD21 SERPINF2 MT1X CCDC33 S1PR3 CPLX2 SLC41A1 GPRC5B RHOG PLPP4 TIMP4 OLFM1 IGSF21 MMD2 SLC7A10 KCNK13 TRNP1 TMEM229A SSBP3 ATL2 PAQR4 WRAP53 SERPIND1 EPS8
PM20D1 TIFAB FAM53B CSDC2 PHKB TESK2 TMEM229B TAF13 MYORG INSYN1 SAXO4 SDC4 NGEF NTSR2 CHST2 KLK6 PWWP2B FRMD8 KCNN1 FCGR2A TRIL CD38 FAM221B FNDC5 ITIH3
RASAL1 ITGAX METRN HTR1D ANKRD63 LRRC8A TYRO3 LILRA6 LILRA1 TMEM254 CBS ATP1A2 STYK1 PLCXD2 NXPH3 TNFAIP6 SCD PPP1R9B RGS6 MSMO1 HCN2 SLC60A2 MME IGFBP5 DHCR7
NT5M ADAP1 LLGL1 PLCB2 TTYH3 ELOVL1 THEM4 CACNA1I NAT8B TLCD1 EDNRB HRH1 PLEKHO2 CENPM EFHD1 PPP2R2C ANKRD27 GCHFR NDRG2 PCDH8 FAM171A2 ABHD3 APOE FNBP1 SLC20A1
NUAK2 LY86 ADAMTS9 RAPGEF5 C1QA YBX2
